# Phenobarbital-25 mg/kg in Water-Rat-Liver-0.25d

Organism: Rattus norvegicus
Source: Enrichr library DrugMatrix
Set type: genes differentially expressed in rat or human cells and tissues after a compound
Resource: https://ntp.niehs.nih.gov/drugmatrix/

Up-regulated or higher (324):
Aadac, Aadat, Abcb11, Abcc2, Acadm, Acat1, Actr10, Adora3, Adra1b, Aifm1, Ak2, Akap4, Akr1c14, Akr1d1, Akr7a3, Alas1, Alb, Ang, Anpep, Aox1, Araf, As3mt, Asxl1, Atp5f1a, Atp5mc3,
Atp5mf, Baat, Babam2, Banf1, Bcap31, Bkgd, Btf3l4, C18h18orf32, C3, C5l1, Capn15, Capn6, Ccl22, Cct2, Cdc50a, Cept1, Chst10, Churc1, Cib2, Clta, Cltc, Cmbl, Cmpk1, Commd6, Cops2,
Cox5a, Cox7b, Cp, Cth, Cxcl12, Cxcl9, Cyb5a, Cycs, Cyp2c11, Cyp2c22, Cyp2c6, Cyp3a18, Cyp3a23-3a1, Cyp7a1, Dapk1, Dars1, Decr1, Dhrs3, Dhtkd1, Dstn, Dusp2, Dync1i2, Echdc2, Ehhadh, Eif2s2,
Eif3h, Eif5b-ps1, Emc2, Ephx1, Erap1, Etfb, Faap24, Fabp1, Fabp7, Fads1, Fam120a, Fbxw5, Fetub, Fgb, Fgf9, Fmo5, Foxa3, Ftcd, Fth1, Fzd5, Gabarap, Galnt11, Gars1, Gch1, Gclc,
Ghdc, Gldc, Glod5, Glrx3, Glul, Glyatl2, Gnpnat1, Grhpr, Gsta2, Gstm1, Gsta3, Gstt3, Gtf2h5, H2az2, Hadh, Hadhb, Herpud1, Hibadh, Hibch, Hmga2, Hmgb1, Hnrnpk, Hnrnpm, Hrg, Hsbp1, Hsd17b10,
Hsd17b12, Hspa5, Hspa8, Hspe1, Ibsp, Icam1, Idi1, Inhbe, Inmt, Insig2, Itih4, Kcna2, Kdelr1, Klkb1, Kmt2b, Krcc1, Lactb2, Ldhal1, Lgals8, LOC100910973, Ltap1, Mag, Mal2, Manf, Med21,
Memo1, Mgat3, Micos10, Mif, Mmp2, Mrpl14, Mrpl18, Mrpl30, Mrps23, Mrps28, Mrps33, Mrps5, Msmo1, Mst1, Myh9, Ndufa5, Ndufv2, Ninj1, Nipsnap3a, Nlgn2, Nop10, Nptxr, Nqo1, Nrep, Oas1k,
Os9, Osgin1, Pabir1, Pacc1, Pah, Papss1, Pbld1, Pcbp1, Pcca, Pcmtd2, Pdcd6, Pdcd6ip, Pecr, Perp, Pfdn1, Pgk1, Pgrmc1, Phb2, Phpt1, Pkd2, Pklr, Pld2, Pold4, Polg2, Polr2f,
Pon2, Pop5, Popdc2, Ppcs, Ppm1f, Ppp1cb, Ppp4r3a, Psma1, Psma4, Psma5, Psma6, Psmb10, Psmb4, Psmc2, Psmc4, Psmd2, Psmd5, Psmd9, Psme1, Ptcd3, Rab11a, Rab5if, Rad23b, Ran, Rbbp7,
Rbis, Rbm8a, Rbp1, Rcl1, Reep6, Retsat, Rexo2, RGD1561181, RGD1564906, Rida, Rnase4, Rnaset2, Rnf130, Rnf139, Rnpc3, Rpl10a, Rpl23, Rpl32, Rpl35a, Rpl39, Rpl6, Rps17, Rps19, Rps20, Rps3a,
Rps5, Rps6, Rps7-ps20, Rps8, Rpsa, Rrp7a, Rtcb, Sar1b, Sars1, Scn4a, Sdf4, Sdhd, Sec11a, Sec23b, Selenbp1, Selenof, Selenop, Serp1, Serpina3c, Serpini2, Sert1, Sfpq, Shmt2, Slpi, Smad5,
Smpdl3a, Snrnp27, Snw1, Son, Spop, Spp2, Srd5a2, Srsf11, Ssr4, Stbd1, Stmn1, Stmp1, Suclg1, SULT1C1, Sult1e1, Sypl1, Tacr1, Tagln2, Taldo1, Tars1, Tbca, Tbce, Tcp1, Timm10, Timm10b,
Tmed2, Tmed9, Tmem14c, Tmem208, Tpsb2, Tram1, Tsku, Tubb4b, Ubl3, Ugdh, UGT1A6, Ugt2b15, Uqcrh, Vdac2, Vdac3, Vkorc1, Vmp1, Vps51, Wdr83os, Ybx1, Ywhae, Zc3h15-ps3, Zfp260

Down-regulated or lower (276):
Abca8a Abcc6 Abhd14b Acaa1b Acaa2 Acad8 Acadl Acadvl Acly Acox1 Acox2 Acp2 Acsl1 Acsl4 Adh1c Adi1 Adipor2 Adora1 Adtrp Akr1a1 Alad Aldh3a2 Aldh6a1 Amfr Ammecr1l
Anapc5 Apcs Apoa1 Apoa2 Apoa5 Apoc1 Arg1 Arhgef19 Asgr1 Aspg Tat Atp5mc1 Atp6v1c1 Azgp1 Bach1 Bri3 Bsg C13h1orf115 C4bpa Ca3 Carhsp1 Cavin3 Ccl6 Cd302 Cd99l2
Cdc42 Cdh1 Cdo1 Ces1c Chdh Cideb Cisd1 Cisd3 Clpx Cnppd1 Coa5 Col18a1 Comt Cops9 Cpb2 Cpt1a Creg1 Ctsf Cuta Cxcl1 Cxxc5 Cyp17a1 Cyp1a2 Cyp2e1 Cyp51
Dcxr Depp1 Dgat2 Dhrs1 Dlc1 Dnajc3 Dnase1l3 Uox Echs1 Eci3 Eef1b2 Egfr Eif5 Enpep Erp29 Exosc4 F10 Fads2 Fah Farsb Fbxo9 Fcgrt Fcna Fh Fmo1
Fmo3 Fuca1 G0s2 G6pc1 Gamt Gbe1 Gchfr Gdf15 Gjb1 Gnmt Haao Hacl1 Hao2 Hbs1l Hp Hprt1 Hsd17b2 Hsd17b6 HSD3B Iah1 Itih3 Itm2c Ivd Kansl2 Kat2b
Khk Klc4 Kynu Lamp2 Lcat Ldha Lhpp LOC120101643 LOC679725 Lrp1 Lypla2 Macrod1 Mat1a Mcee Mfsd2a Mgat4b Mgmt Mgst1 Mocs1 Mpnd Mtarc1 Mtarc2 Mtch2 Mvk Nap1l4
Naxe Ncln Ndel1 Ndufa3 Ndufb8 Ndufs7 Nedd8 Nfatc4 Nfe2l2 Nipsnap1 Nit1 Nit2 Nrbp2 Nsdhl Nubp1 Nudt16l1 Numb Optn Orm1 Osbpl9 Otc Park7 Pck1 Pdia3 Pdia4
Pdia5 Pemt Pgam1 Pgap6 Pip4p1 Plbd2 Plg Plpp3 Pmvk Pnrc1 Pc Pon1 Ppa1 Ppp1r3c Prdx1 Prdx4 Prkd3 Proc Prodh1 Prodh2 Prph Psmg1 Ptgr1 Pttg1ip Pxmp2
Pyroxd2 Rab29 Rarres2 RGD1565157 Rhog Rnf10 Rnf19a Rpl10 Rps11 Rps15 Sae1 Samm50 Scp2 Sdc2 Sdf2l1 Sdhb Sds Serpina10 Serpina3m Serpina3n Serping1 Sigmar1 Slc17a5 Slc19a2 Slc22a7
Slc25a25 Slc25a30 Slc37a4 Slc66a2 Slco2b1 Sod1 Sparc Spcs3 Sptbn1 Srd5a1 Stac3 Stap2 Stard10 Stat2 Sult1a1 Sult2a1 Sumo3 Swi5 Tle5 Tmbim6 Tmed7 Tmem176a Tmem205 Tmem254 Tmem256
Tmem50a Tprg1l Tpt1 Trak1 Trappc6a Tsc22d1 Tspan12 Tspan31 Tst Ttc13 Ttn Ube2z Ubl4a Upb1 Uqcc2 Use1 Usp3 Usp38 Vegfa Vtn Washc3 Wbp1l Wfdc2 Xylb Ypel3
Zfp36l1
